Set: MAP2K3 SELECTIVE CARDIAC INDUCED OVEREXPRESSION OF THE A CONSTITUTIVELY MOUSE GSE3530 SAMPLE 991
Species: Mus musculus
Database: KEA3, kinase perturbations GEO library
Content: genes that change after a single kinase is perturbed (GEO study)

Genes (263):
1200016E24RIK, Atp5mj, 3930401B19Rik, 6720475J19Rik, Depp1, Abcc9, Acaa2, Acadl, Acadm, Acads, Acadvl, Acat1, Aco2, Acsl1, Acss1, Acta2, Actc1, Adcy6, Adgrf5, Akr1b1, Alas2, Aldh6a1, Aldoa, Amd1, Ano10,
Apbb1, Aqp1, Art3, Asb10, Asb11, Asb2, Atp1a1, Atp2a2, Atp5f1a, Atp5f1b, Atp5f1c, Atp5f1d, Atp5f1e, Atp5mc1, Atp5mc3, Atp5me, Atp5mf, Atp5mk, Atp5pb, Atp5pd, Atp5pf, Atp5po, B2m, Bckdhb, Bri3,
Bsg, C3, Ca14, Cav1, Cavin2, Ccng1, Cd36, Cd74, Ces1d, Chchd10, Cish, Ckm, Ckmt2, Cmya5, Coq7, Coq9, Corin, Cox4i1, Cox5a, Cox5b, Cox6b1, Cox6c, Cox7a1, Cox7a2, Cox8b,
Coxfa4, Cpeb3, Cpt1b, Cpt2, Crip2, Cs, Cyc1, Cycs, Gatd3a, Dbp, Decr1, Dgat2, Dhrs11, Dhrs7c, Dmpk, Doc2g, Dynll2, E430024C06RIK, Ech1, Echs1, Eci1, Eef1a2, Efnb3, Egln1, Eno3,
Epas1, Etfa, Etfb, Etfdh, Fabp4, Fam174b, Fhl2, Fh1, Fndc5, Fsd2, Fth1, Gbp10, Gm13430, Gm16374, Gm4076, Gm4354, Gm8225, Got1, Gsn, Gstk1, Gvin1, H2-L, Hadh, Hadha, Hadhb,
Hba-a2, Hbb-b1, Herpud1, Hhatl, Hibadh, Hjv, Hopx, Hrc, Hspd1, Idh2, Idh3g, Ivd, Jph2, Kcnip2, Ldhb, LOC100505088, Lpin1, Lpl, Lrg1, Ly6c1, Macrod1, Maob, Mb, Mdh2, Mgst3,
Mid1ip1, Mpc2, Mrpl28, Mrpl39, Mtfp1, Myl2, Myl3, Myl7, Mylk4, Myom2, Myzap, Nampt, Ndufa1, Ndufa10, Ndufa12, Ndufa13, Ndufa3, Ndufa5, Ndufa8, Ndufa9, Ndufab1, Ndufb10, Ndufb11, Ndufb4, Ndufb7,
Ndufb8, Ndufb9, Ndufc1, Ndufs1, Ndufs2, Ndufs3, Ndufs6, Ndufs7, Ndufs8, Ndufv1, Ndufv2, Ndufv3, Nnt, Oaz1, Ogdh, Oxct1, Pah, Pdha1, Pdhb, Pdk2, Pfkm, Pgam2, Phyh, Pik3r1, Pink1,
Pkm, Plin3, Plin4, Plin5, Pln, Ppara, Ppargc1a, Ppip5k2, Ppm1k, Pptc7, Prdx5, Prpf19, Psap, Psme1, Ptgds, Pxmp2, Pygm, Rap1gap2, Rcan2, Retreg1, Rgs5, Rhobtb1, Rpl3l, Rps2, Sdha,
Sdhb, Sdhc, Selenbp1, Slc25a11, Slc25a3, Slc25a34, Slc25a4, Slc2a4, Sod2, Sord, Srl, Stard7, Sucla2, Suclg1, Tcap, Tcp11l2, Tecr, Timp3, Tle5, Tnnc1, Tnni3, Tnnt2, Tns1, Tpt1, Tsc22d1,
Ttll1, Tuba4a, Uba52, Uqcr11, Uqcrb, Uqcrc1, Uqcrc2, Uqcrfs1, Vdac1, Vdac3, Vegfb, Yipf7, Zbtb16
